Organism: Homo sapiens
Source: Enrichr library Microbe Perturbations from GEO
Set type: genes differentially expressed after infection
Resource: http://www.ncbi.nlm.nih.gov/geo/

Up-regulated or higher (388):
ACKR4 ACSL1 ACSM5 ADA ADAMDEC1 AIM2 AMPD3 ANKRD1 ANKRD22 ANKRD45 APOBEC3A_B APOBEC3F APOBEC3G APOL1 APOL6 ARL4C ARL5B ARMCX1 ATF3 ATF5 AXL BAMBI BATF2 BCL2A1 BCL3
BHLHE40 BIRC3 BLTP3A BLZF1 BMF BMPR2 BST2 BTC BTN3A3 C1S C2 C21orf91 C3AR1 CARD16 CASK CASP1 CASP10 CBLB CCL13 CCL2 CCL20 CCL3 CCL3L3 CCL4 CCL4L1
CCL5 CCL8 CCR7 CD163 CD274 CD38 CD40 CD69 CD80 CD83 CFB CFH CFLAR CGAS CHMP5 CKB CLEC4E CMPK2 CMTR1 CNP COLGALT2 CR1L CRIM1 CSF1 CSRNP1
CXCL1 CXCL10 CXCL11 CXCL12 CXCL13 CXCL16 CXCL2 CXCL8 CXCL9 CYP19A1 CYP2J2 DDX60 DDX60L DHX58 DLL4 DRAM1 DTX3L DTX4 DUSP1 DUSP5 DYNLT1 EBI3 EDN1 EDNRB EHD1
EIF2AK2 ENPP2 EPHA7 EPHB2 EPSTI1 EREG ERO1B ETV7 FBXO32 FFAR2 FGD2 FGL2 FRMD3 FXYD6 FYB1 GALM GBP2 GBP3 GBP4 GBP5 GCA GCH1 GCNT4 GEM GFPT2
GIMAP2 GIMAP5 GIMAP8 GLIS3 GMPR GPR141 GPR155 GPR180 GRIN3A GSAP GUCY1A2 HELB HELZ2 HERC5 HERC6 HESX1 HGD HIVEP2 HLA-DQA1 HLA-E HLA-F HMOX1 ICAM1 IDO1 IFI16
IFI27 IFI35 IFI44 IFI44L IFI6 IFIH1 IFIT1 IFIT2 IFIT3 IFIT5 IFITM1 IFITM3 IGFBP3 IKBKE IL10RA IL1B IL1RN IL4I1 IL7R IRAK2 IRF1 ISG15 ISG20 ITGB8 JADE2
JAK2 KIAA0040 KYNU LACC1 LACTB LAMP3 LAP3 LGALS3BP LGALS9C LGMN LILRA6 LILRB1 LOC100129395 LOC100131541 LOC730102 LRFN5 LRP12 LY6E LYN MARCKS MB21D2 MCOLN2 ME1 MET MGLL
MIR155HG MLKL MMP13 MNDA MOP-1 MRAS MREG MT2A MTCL3 MX1 MX2 MYD88 MYO10 N4BP1 NADK NAMPT NCF1 NFE2L3 NFKB1 NFKB2 NFKBIA NKAIN1 NMRAL2P NR1H3 NR4A3
NRG1 NRP2 NT5C3A NUDCD1 NUPR1 OAS1 OAS2 OAS3 OASL OPTN OR52K3P OR5B21 P2RX7 P3H2 PARP10 PARP12 PARP14 PARP15 PARP9 PAX5 PCGF5 PDCD1LG2 PDE4B PDGFRL PEAK1
PEX5L PGAP1 PHACTR4 PHF11 PIM3 PLA2G4C PLA2G7 PLAAT2 PLPPR4 PLSCR1 PML PNPT1 POGLUT1 PPM1K PRDM1 PSMB9 PSTPIP2 PTGER2 PTGIR PTX3 PXDC1 RAB39A RAB8B RABGAP1L RASGEF1B
RASGRP3 RBM43 RCAN1 RELB RGL1 RGS1 RGS16 RICTOR RIGI RIPK2 RND3 RNF19B RNF213 ROBO1 RORB RSAD2 RTCB RTP4 RUBCN RUNX3 SAMD4A SAMD9 SAMD9L SAMTOR SAT1
SCARB2 SCIMP SCIN SDS SECTM1 SELL SEMA4A SEMA7A SERPINB9 SERPINE2 SERPING1 SGK1 SGTB SIDT1 SIGLEC1 SLAMF7 SLC15A3 SLC1A3 SLC31A2 SLC38A5 SLC41A2 SLC4A4 SLC7A11 SOD2 SP100
SP110 SPSB1 SQOR SRC SSTR2 ST3GAL5 STAP1 STAT1 STAT2 STAT4 STIMATE STX11 SULT1C2 SWT1 TANK TAP1 TCF4 TDO2 TDRD7 TFAP2C TFEC TFPI2 THEMIS2 TIFAB TIPARP
TLR3 TLR8 TMCC3 TMEM140 TMEM171 TMEM229B TMEM255A TMEM62 TNF TNFAIP2 TNFAIP3 TNFAIP6 TNFAIP8 TNFRSF9 TNFSF10 TNFSF13B TNFSF18 TOR1B TRAF1 TRAFD1 TRANK1 TRIM14 TRIM25 TRIM5 TYMP
UBE2E2 UBE2L6 USP18 VCAM1 VEGFC WARS1 XAF1 XRN1 ZC3H12A ZC3H12C ZCCHC2 ZNF385A ZNFX1

Down-regulated or lower (212):
ITM2C, SSX2IP, ZNF850, DTL, ACO1, MYBL1, ASPM, H3C11, FLT3, DNA2, CACNB4, GRK6, ENAH, PLAC8, E2F8, TMEM71, CDCA7, SORT1, WLS, CX3CR1, TICRR, KIF11, CDON, TUBA4A, FLNB,
LRRK2, IRAG2, CNTNAP3, ALOX5AP, INSR, HLTF, CDC23, CEP97, BLM, CLSTN2, RTTN, KIF4A, DIAPH3, CASP2, XRCC2, MS4A6A, TADA1, DHRS9, TGFBR1, GPATCH11, H4C3, ANKRD36, SPTBN1, CHRM3, NUP210,
NCAPD2, PGA3, UBE2T, APAF1, DSCC1, HJURP, PBK, KNL1, CLCN4, TM6SF1, KLF8, LRRC8C, CCL28, PYGL, FBN2, IQGAP3, PSIP1, CENPI, H2BC14, TOP2A, NEDD9, H2AC21, CDCA2, PCDHB6, DYSF,
S100A4, PTGFRN, SLC2A9, FGD4, H3C2, SPAG5, CDCA7L, NR5A2, CCNF, KIF23, KLF4, GINS4, SMYD3, H4C2, MIR223, PRKAR2B, CIT, MEGF9, KIT, PHGDH, TCF19, SLC16A7, SLC12A6, TACC3, ASF1B,
CDKN3, DEPTOR, SLC2A3, SHCBP1, WDHD1, ESYT1, NEIL3, RNASE2CP, IPCEF1, VCAN, SLC22A15, H1-5, RNF141, MCM7, PHACTR3, FAM111B, ATAD2, CXCR2, TMEM154, JAZF1, VLDLR, MYBL2, TPX2, NUDT7, SPC25,
THYN1, KATNAL1, EXO1, MCM10, DEPDC1, THSD7A, KLF12, SGMS2, CERK, MAD2L1, SREK1IP1, PLXDC2, RACGAP1, F13A1, RECK, UBR7, GAPT, ACAD8, BMP8B, CAT, SORL1, OLR1, RNF125, SLC25A37, KCNQ3,
RNASE6, KIF15, MS4A4A, ITGAM, HMMR, OXCT1, CDC7, HELLS, NEK2, MCEMP1, SKP2, RAB27A, MND1, DLGAP5, PRKACB, ZNF443, MCM8, PRC1, KLRK1, CENPK, NRGN, TGFBR2, NCAPD3, PLK1, DEPDC1B,
SESN3, PLP2, ID3, TMEM106C, BRI3BP, MYB, SLFN13, NCAPG2, WDR76, HMGB2, CENPF, AP3M2, CCR2, RFC3, RAD51, CDC45, KLRC4, H4C13, ATP2B4, TMEM156, CLEC12A, NCAPH, FLOT2, H2AC4, CD101,
H2AZ2, SLC38A1, CDC6, GALNT12, MIR646HG, AFF3, CCNE2, BBOX1, CD180, USP53, MMS22L, CSRP1

Gene list: Mycobacterium tuberculosis_human_THP-1 macrophages_GDS4781_microbe:224
Study: GDS4781
